Set: Mitoxantrone (dihydrochloride)_HS-578T
Species: Homo sapiens
Database: Harmonizome dataset Tahoe Therapeutics Tahoe 100M Perturbation Atlas
Description: Mitoxantrone (dihydrochloride) perturbation in HS-578T cell line (Tahoe Therapeutics)
Set type: drug perturbation
Association: gene-drug perturbation associations by differential expression of gene following drug perturbation
Measurement: gene expression by RNA-seq

Increased expression (100):
- COL6A3 (collagen type VI alpha 3 chain)
- PLOD2 (procollagen-lysine,2-oxoglutarate 5-dioxygenase 2)
- CD44 (CD44 molecule (IN blood group))
- MAP4K4 (mitogen-activated protein kinase kinase kinase kinase 4)
- LAMC1 (laminin subunit gamma 1)
- MYH9 (myosin heavy chain 9)
- HMGA2 (high mobility group AT-hook 2)
- FN1 (fibronectin 1)
- VIM (vimentin)
- HIPK2 (homeodomain interacting protein kinase 2)
- SERPINE1 (serpin family E member 1)
- HIVEP2 (HIVEP zinc finger 2)
- FNDC3B (fibronectin type III domain containing 3B)
- NKAIN3 (sodium/potassium transporting ATPase interacting 3)
- ITGA2 (integrin subunit alpha 2)
- SDC2 (syndecan 2)
- EXT1 (exostosin glycosyltransferase 1)
- ATP13A3 (ATPase 13A3)
- SLC7A2 (solute carrier family 7 member 2)
- ERRFI1 (ERBB receptor feedback inhibitor 1)
- WWTR1 (WW domain containing transcription regulator 1)
- GLIS3 (GLIS family zinc finger 3)
- ITGB1 (integrin subunit beta 1)
- RASA2 (RAS p21 protein activator 2)
- MBNL1 (muscleblind like splicing regulator 1)
- HSP90AB1 (heat shock protein 90 alpha family class B member 1)
- PABPC1 (poly(A) binding protein cytoplasmic 1)
- ALCAM (activated leukocyte cell adhesion molecule)
- ZBTB38 (zinc finger and BTB domain containing 38)
- PTK2 (protein tyrosine kinase 2)
- SPOCK1 (SPARC (osteonectin), cwcv and kazal like domains proteoglycan 1)
- HSP90AA1 (heat shock protein 90 alpha family class A member 1)
- LTBP1 (latent transforming growth factor beta binding protein 1)
- NAV2 (neuron navigator 2)
- VEGFC (vascular endothelial growth factor C)
- EEF2 (eukaryotic translation elongation factor 2)
- PDLIM5 (PDZ and LIM domain 5)
- VMP1 (vacuole membrane protein 1)
- TFPI (tissue factor pathway inhibitor)
- TNIP1 (TNFAIP3 interacting protein 1)
- CXCL8 (C-X-C motif chemokine ligand 8)
- TFG (trafficking from ER to golgi regulator)
- FTH1 (ferritin heavy chain 1)
- CNTN5 (contactin 5)
- KLF7 (KLF transcription factor 7)
- MAP3K5 (mitogen-activated protein kinase kinase kinase 5)
- FAT1 (FAT atypical cadherin 1)
- ANKRD28 (ankyrin repeat domain 28)
- MYO10 (myosin X)
- SPAG9 (sperm associated antigen 9)
- NPM1 (nucleophosmin 1)
- MAML2 (mastermind like transcriptional coactivator 2)
- MRTFA (myocardin related transcription factor A)
- MT2A (metallothionein 2A)
- YWHAQ (tyrosine 3-monooxygenase/tryptophan 5-monooxygenase activation protein theta)
- DCBLD2 (discoidin, CUB and LCCL domain containing 2)
- TOP2A (DNA topoisomerase II alpha)
- SOD2 (superoxide dismutase 2)
- MACF1 (microtubule actin crosslinking factor 1)
- COL4A1 (collagen type IV alpha 1 chain)
- LPP (LIM domain containing preferred translocation partner in lipoma)
- JAK2 (Janus kinase 2)
- PRKDC (protein kinase, DNA-activated, catalytic subunit)
- EEF1A1 (eukaryotic translation elongation factor 1 alpha 1)
- IL6ST (interleukin 6 cytokine family signal transducer)
- JAK1 (Janus kinase 1)
- SVIL (supervillin)
- VCL (vinculin)
- PPFIBP1 (PPFIB scaffold protein 1)
- JAG1 (jagged canonical Notch ligand 1)
- PALM2AKAP2 (PALM2 and AKAP2 fusion)
- ETS1 (ETS proto-oncogene 1, transcription factor)
- NR3C1 (nuclear receptor subfamily 3 group C member 1)
- GRB10 (growth factor receptor bound protein 10)
- STARD13 (StAR related lipid transfer domain containing 13)
- HAS2 (hyaluronan synthase 2)
- VCAN (versican)
- MED13L (mediator complex subunit 13L)
- EPS8 (EGFR pathway substrate 8, signaling adaptor)
- SQLE (squalene epoxidase)
- EDIL3 (EGF like and discoidin domains 3)
- HYCC1 (hyccin PI4KA lipid kinase complex subunit 1)
- ARRDC3 (arrestin domain containing 3)
- SMAD3 (SMAD family member 3)
- SLC4A7 (solute carrier family 4 member 7)
- RICTOR (RPTOR independent companion of MTOR complex 2)
- SP100 (SP100 nuclear body protein)
- JMJD1C (jumonji domain containing 1C)
- OSBPL9 (oxysterol binding protein like 9)
- ITGAV (integrin subunit alpha V)
- VEGFA (vascular endothelial growth factor A)
- ASPH (aspartate beta-hydroxylase)
- PCM1 (pericentriolar material 1)
- TPM3 (tropomyosin 3)
- MYO1B (myosin IB)
- CTNNA1 (catenin alpha 1)
- KMT2E (lysine methyltransferase 2E (inactive))
- CALU (calumenin)
- MICAL2 (microtubule associated monooxygenase, calponin and LIM domain containing 2)
- AKT3 (AKT serine/threonine kinase 3)

Decreased expression (100):
- NDRG1 (N-myc downstream regulated 1)
- TIMP3 (TIMP metallopeptidase inhibitor 3)
- HSPA5 (heat shock protein family A (Hsp70) member 5)
- COL1A1 (collagen type I alpha 1 chain)
- COL5A1 (collagen type V alpha 1 chain)
- IGFBP3 (insulin like growth factor binding protein 3)
- KCNMA1 (potassium calcium-activated channel subfamily M alpha 1)
- PSD3 (pleckstrin and Sec7 domain containing 3)
- ADAMTS6 (ADAM metallopeptidase with thrombospondin type 1 motif 6)
- TMSB10 (thymosin beta 10)
- COL1A2 (collagen type I alpha 2 chain)
- AHNAK (AHNAK nucleoprotein)
- ABI3BP (ABI family member 3 binding protein)
- FBN1 (fibrillin 1)
- CDH13 (cadherin 13)
- GBE1 (1,4-alpha-glucan branching enzyme 1)
- TMEM158 (transmembrane protein 158)
- EGFR (epidermal growth factor receptor)
- COL7A1 (collagen type VII alpha 1 chain)
- COL6A2 (collagen type VI alpha 2 chain)
- CMIP (c-Maf inducing protein)
- CADM1 (cell adhesion molecule 1)
- TGFBI (transforming growth factor beta induced)
- OXR1 (oxidation resistance 1)
- PRELID2 (PRELI domain containing 2)
- KDM4B (lysine demethylase 4B)
- F3 (coagulation factor III, tissue factor)
- IARS1 (isoleucyl-tRNA synthetase 1)
- COL6A1 (collagen type VI alpha 1 chain)
- BNIP3L (BCL2 interacting protein 3 like)
- HSP90B1 (heat shock protein 90 beta family member 1)
- ZBTB20 (zinc finger and BTB domain containing 20)
- TPT1 (tumor protein, translationally-controlled 1)
- AFF3 (ALF transcription elongation factor 3)
- SUPT3H (SPT3 homolog, SAGA and STAGA complex component)
- AGAP1 (ArfGAP with GTPase domain, ankyrin repeat and PH domain 1)
- SERPINE2 (serpin family E member 2)
- SMYD3 (SET and MYND domain containing 3)
- SEMA5A (semaphorin 5A)
- BNC2 (basonuclin zinc finger protein 2)
- DPYSL2 (dihydropyrimidinase like 2)
- SLC24A3 (solute carrier family 24 member 3)
- RUNX1 (RUNX family transcription factor 1)
- ITPR2 (inositol 1,4,5-trisphosphate receptor type 2)
- FKBP10 (FKBP prolyl isomerase 10)
- ITPR1 (inositol 1,4,5-trisphosphate receptor type 1)
- ARHGAP35 (Rho GTPase activating protein 35)
- P4HA2 (prolyl 4-hydroxylase subunit alpha 2)
- LOXL2 (lysyl oxidase like 2)
- SEC61A1 (SEC61 translocon subunit alpha 1)
- FRMD4A (FERM domain containing 4A)
- PFKFB4 (6-phosphofructo-2-kinase/fructose-2,6-biphosphatase 4)
- PTPRF (protein tyrosine phosphatase receptor type F)
- FGFR1 (fibroblast growth factor receptor 1)
- TBC1D22A (TBC1 domain family member 22A)
- BBX (BBX high mobility group box domain containing)
- KCTD16 (potassium channel tetramerization domain containing 16)
- VEPH1 (ventricular zone expressed PH domain containing 1)
- GANAB (glucosidase II alpha subunit)
- CA12 (carbonic anhydrase 12)
- HSPG2 (heparan sulfate proteoglycan 2)
- MRPS6 (mitochondrial ribosomal protein S6)
- P4HB (prolyl 4-hydroxylase subunit beta)
- LIMS1 (LIM zinc finger domain containing 1)
- EPHB1 (EPH receptor B1)
- HM13 (histocompatibility minor 13)
- ADAMTS16 (ADAM metallopeptidase with thrombospondin type 1 motif 16)
- IER3 (immediate early response 3)
- WSB1 (WD repeat and SOCS box containing 1)
- CAMTA1 (calmodulin binding transcription activator 1)
- HLA-B (major histocompatibility complex, class I, B)
- ACTG1 (actin gamma 1)
- IFI6 (interferon alpha inducible protein 6)
- ABCA1 (ATP binding cassette subfamily A member 1)
- NCKAP5 (NCK associated protein 5)
- CLMP (CXADR like cell adhesion molecule)
- TM4SF1 (transmembrane 4 L six family member 1)
- EHD2 (EH domain containing 2)
- ITGA11 (integrin subunit alpha 11)
- RPL23 (ribosomal protein L23)
- RRBP1 (ribosome binding protein 1)
- IFI16 (interferon gamma inducible protein 16)
- LMAN1 (lectin, mannose binding 1)
- RTN3 (reticulon 3)
- ZMAT4 (zinc finger matrin-type 4)
- RNF220 (ring finger protein 220)
- PDE10A (phosphodiesterase 10A)
- GJA1 (gap junction protein alpha 1)
- S100A6 (S100 calcium binding protein A6)
- ZMYND8 (zinc finger MYND-type containing 8)
- RPL35A (ribosomal protein L35a)
- SLC33A1 (solute carrier family 33 member 1)
- PRSS23 (serine protease 23)
- INHBA (inhibin subunit beta A)
- PLOD1 (procollagen-lysine,2-oxoglutarate 5-dioxygenase 1)
- SGIP1 (SH3GL interacting endocytic adaptor 1)
- GNB1 (G protein subunit beta 1)
- DGKG (diacylglycerol kinase gamma)
- ANKRD12 (ankyrin repeat domain 12)
- ARL4C (ARF like GTPase 4C)
